Organism: Homo sapiens
Source: Harmonizome dataset LINCS L1000 CMAP CRISPR Knockout Consensus Signatures
Set type: gene perturbation
Association: gene-gene associations by differential expression of gene A following perturbation of gene B
Measurement: gene expression by L1000 assay

Increased expression (250):
RPS4Y1, SSBP2, MAP7, KDM5D, JPT2, EIF1AY, ACAT2, CPVL, DLK1, LYZ, SLC27A2, SPINT2, CXCL12, IMPA2, GINS2, HMGB3, ASCL1, NPR3, GCA, SORD, RAB25, SELENOW, ITGAE, POLE2, HSD11B1,
RRAGA, CCNA2, CETN2, EPCAM, DHFR, RPA3, CSTA, NREP, FCER1A, DCXR, LGALS13, SELL, ALCAM, PBX1, GINS1, NUSAP1, AMD1, MNDA, FCN1, PLN, RNASE6, WFDC2, SCNN1A, SCD, PRUNE2,
RGS10, ICA1, PCLAF, ESRP1, GUCY2C, DDX3Y, CAND1, FBP1, ADAM28, KCNE4, BCL2, H2AX, CYB5A, KLHL23, TREM1, NEBL, ARID4A, ASRGL1, SLC15A2, MYCN, BIRC5, TMEM38B, HBB, PRKACB, IDH2,
SPAG16, PRIM1, MS4A6A, TMEM47, PITX1, PRPF4, COG7, IFRD2, TCEAL1, PCSK1, DLGAP5, KRT19, TFDP1, GALNT12, SRC, FASN, RMI1, ENO2, POLE3, VANGL1, CD300A, LTA4H, DHCR7, FAR2, DNAJC12,
CLGN, LILRA2, CLEC7A, IFT52, TRMT5, ITM2A, ATP5F1C, SNRNP25, PROM1, SET, HADHA, LMNB1, LSM5, TFF3, CD1E, DAPK1, SCAMP1, S100P, CLEC4A, AKR7A2, NUCKS1, NQO2, GMDS, PRKCQ, SLC44A4,
PSMD10, RFC5, LST1, LAPTM5, CDKN2C, BSPRY, DNTT, NPY, TMSB15A, GDI2, SERPINB6, RARRES1, ELOVL6, MAP2K6, CKS2, SLC5A6, MTARC1, STMN1, NUDT21, CRLF1, PDLIM3, CA9, MYBL2, AK4, SELENOP,
SLC2A4RG, AKAP7, CD2, GNAQ, LDB3, ACKR3, RNASEH2A, PELI2, PECR, HS3ST1, MYB, SYK, ABHD10, ESD, RAB20, HSBP1, RCBTB2, SIVA1, TMEM14B, HSDL2, PCP4, GNG10, IPO5, MB, OIP5,
USP9Y, FADS1, MTHFD1, ASH2L, SUMO3, KIF5C, SPA17, ENPP2, HOXB6, HMGB2, RLIG1, HMGN5, MCM6, ARL3, PTBP3, EMX2, CRIP1, RUVBL1, ZDHHC6, LIG1, APIP, PLGRKT, OLFM1, TIMM9, SEPHS1,
ATP2C2, TEX30, NQO1, GCH1, ARPC5, GCK, CST3, SAP18, TLR1, KHDRBS3, NDUFAB1, SPINK2, FYB1, PRPS1, BEX1, SLC39A8, GPR65, DHRS3, DPYSL2, UBE2E1, CHN2, EXOC5, CLDN10, BHLHE41, CPE,
INSIG1, GUCY1B1, DACH1, NUP37, DCK, MAD2L1, CEP43, PSIP1, NR1D2, NME4, MEN1, VBP1, SLC27A5, BCL11B, RBMX, LSM3, ZBED8, SPTLC1, NSL1, GPN3, SKIC8, TYROBP, PCNA, HSPA8, B3GALNT1

Decreased expression (248):
XIC, KRT14, JCHAIN, IFI27, TM4SF1, HMOX1, KRT17, FABP4, MAGEA3, FKBP11, PEG10, HSPA1A, NEAT1, AKAP8, POU2AF1, MT1X, MET, SPINK1, SGK1, MVP, GNAS, TFPI2, GPNMB, MIR22HG, JAG1,
PLK2, GADD45A, SEMA3C, ASS1, APOD, GOLGA8A, AKR1B1, S100A10, CXCL8, ADIRF, GPRC5A, SNAI2, BTG2, DDX3X, MX1, CRYAB, ID3, MT1E, BMP2, AIM2, KRT15, EMP1, GPR137B, PRAME, CAV1,
RND3, DUSP5, SLPI, CDKN1A, TNFSF10, TAC1, CHAC1, HECA, ASNS, COL5A2, CTSA, KRT5, DNAJB2, LEF1, LAMB1, BRD4, PLAAT3, RAB9A, WDR45, MT1G, HTRA1, MT1H, ID1, H2BC5, PIK3CA,
KDM6A, DNAJC2, ITGA3, PDZD2, IFIT3, DNAJA3, SLC20A1, TRIM29, ISG15, LAMC2, MT1HL1, ACADVL, SGCE, FHL2, EGR1, POSTN, MAGEA1, IL6, PELI1, GEM, KRT16, AREG, IKBKE, CCNG2, CXCL10,
CXCL2, PARP12, CXCL13, MIA, RGCC, ENAH, SERTAD2, VGLL4, PDLIM1, CREB3L2, ISLR, TP63, SLC39A14, FN1, FNDC3B, ADH1B, KLK10, MYC, LAMB3, ANXA1, FOXO1, MYH9, TNFRSF10B, PRSS23, SEC14L1,
PCMTD2, IRF9, LRP4, PRRC2C, GAREM1, NXN, BTG3, EPHA2, NOTCH2NLA, SFRP1, NPC1, ZRSR2, AKAP9, OSBPL10, CTSD, USP9X, PDGFRA, RNF6, SMC1A, DOCK9, RAPGEF2, ATF3, KLF5, WIPI1, IER5,
AMOTL2, SOX10, TGFBI, GSDME, SPATA20, MMP1, COL6A1, CCN2, TPP1, ELF4, TRIO, FADS3, PPARG, ZC3H12A, CD55, MAGEA12, TRIM22, TNFRSF21, ITGB4, IFIT1, TNS3, INPP4B, MT2A, SLC26A3, GSTK1,
GBP2, AMDHD2, ARHGEF40, GSTP1, CXCL14, CYP4B1, SMAD7, AP3D1, HSD17B2, H2BC12, AHNAK, SLC26A2, FEZ1, PLXND1, CFB, CRABP1, AMIGO2, SST, PTGS2, KLHL24, SUSD6, MYOF, RAP2B, PLAT, PLTP,
PIEZO1, STC2, TAGLN, VAMP1, MGLL, NT5E, DNMBP, COL15A1, DST, CNOT4, OFD1, SWAP70, MAGEA4, PLAU, SERPINB5, CARD10, KRT7, NEU1, GJA1, CSRP1, PDLIM4, RAB29, SERPINE1, PFKM, PXDC1,
SHC1, PTN, PPFIA1, CEACAM7, SLC2A6, GSDMB, PERP, TAX1BP3, STAT3, PLPP1, CTSK, MAP1LC3B, KLK5, RRAGC, TMEM255A, TIPARP, SEMA5A, OSBPL2, TENT5A, CHST2, SUPV3L1, DHRS2, ITGA6

Gene set: LIG4
ligase IV, DNA, ATP-dependent. The protein encoded by this gene is a DNA ligase that joins single-strand breaks in a double-stranded polydeoxynucleotide in an ATP-dependent reaction. This protein is essential for V(D)J recombination and DNA double-strand break (DSB) repair through nonhomologous end joining (NHEJ). This protein forms a complex with the X-ray repair cross complementing protein 4 (XRCC4), and further interacts with the DNA-dependent protein kinase (DNA-PK). Both XRCC4 and DNA-PK are known to be required for NHEJ. The crystal structure of the complex formed by this protein and XRCC4 has been resolved. Defects in this gene are the cause of LIG4 syndrome. Alternatively spliced transcript variants encoding the same protein have been observed. [provided by RefSeq, Jul 2008] (NCBI Entrez Gene Database, 3981)
Link: https://ncbi.nlm.nih.gov/gene/3981
